Gene set: isoxsuprine-4205
Species: Homo sapiens
Database: Harmonizome dataset CMAP Signatures of Differentially Expressed Genes for Small Molecules
Set type: small molecule perturbation
Association: gene-small molecule associations by differential expression of gene following small molecule perturbation
Measurement: gene expression by microarray

Increased expression (100):
SPTBN1 MT1F ATG10 ALDH1L1 LARGE1 DUSP1 CLBA1 KDELR3 PDLIM5 NAB2 NFKBIL1 DNAJB12 ZNF268 ZSCAN18 DMBT1 RPS3A PDE2A FAAP100 MX1 TBC1D2B FRMD4A NAB1 IL11 RB1 IL33R
NEURL1 PTGES SLC35C1 ARL14 SCD HIPK3 SLC66A1 STC1 CLCN7 MYL4 GK3 HROB SLC18A2 HBB ITGA4 ACVR1B EPB41L1 PLA2G4A SMOX IGFBP7 ERC2 TGFB2 ARR3 MT1M APC
ATP2C2 SAT1 PITX1 MAP7 BCL2A1 GK2 SULF1 MAPK11 ISG20 BBC3 TNFRSF25 SYT12 NIPSNAP3B WSB1 MEF2D LRP1 MMP3 ZNF695 QPCTL SLC30A1 DIO2 SVEP1 H4C3 GGT1 TAPBPL
PITPNC1 AQP3 BORCS6 CBL DHRS9 TRMO SERPINB3 PPEF1 PDGFRA GPRC5A ABCC6 CTH ZNF639 CCN3 PTPRU TRPA1 CFAP410 ZMIZ2 PTHLH CEMIP GJA8 NR4A2 SERPINB9 IL33 CD55

Decreased expression (94):
ACE, ADAM2, ANXA2P1, ARHGAP22, ARHGEF26, ARRB2, BIRC3, CAMKMT, CASP5, CBX8, CCDC198, CCDC25, CD70, CEMP1, CHPF, CLDN1, CLEC16A, CLTCL1, CNN1, CRYGC, CTSF, DNAL4, DSPP, EBF2, EEIG1,
ERAP2, ERCC2, ERN2, FGF23, FRMPD1, GBX2, GNA14, GRM4, GSTA3, H2AJ, H2BC15, H3C8, HNRNPA3P1, HOXA6, ICOS, IFT140, IL15RA, IRF2BP1, KHDRBS2, KLF13, KRT20, LIME1, LPAR4, LTC4S, LY6D,
MAZ, MDFI, MGP, MRM1, MTCP1, MXD3, MYH15, PIK3R2, PKD1L1-AS1, PLD3, PROX1, PRR7, PRSS53, RAB11B, RAPGEFL1, RAPSN, RNF126P1, RNF39, RPL23AP32, RUNDC3B, S1PR1, SBNO2, SERGEF, SLC46A3, SLC9A3,
SLN, SNRPN, SOX21, SPATA1, SPSB1, SSBP3, TAB1, TESPA1, TLN1, TLR2, TMPRSS4, TNFSF12, TOP6BL, TRIM21, TRMT9B, TRPM4, TTLL1, XAB2, ZNF324
